Gene list: O-1918
Species: Homo sapiens
Database: Enrichr library LINCS L1000 Chem Pert Consensus Sigs
Set type: genes differentially expressed after treatment with a drug or compound
Resource: https://maayanlab.cloud/sigcom-lincs/#/Download

Up-regulated or higher (248):
ABCG2 ACTG2 ADAM19 ADAMTS5 ADGRF5 ADM AGTR1 ALG8 AMDHD2 ANGPT2 ANOS1 APOL1 AQP3 ARHGEF7 ARNT2 AXL B4GALT4 BAMBI BASP1 BPHL C1QTNF3 C3 CALD1 CAPN6 CAST
CCL8 CCNB1 CD93 CDCA4 CEMIP2 CFI CHN1 CLC CLIC5 CLNS1A CNDP2 COL10A1 COL11A1 COL5A1 COL5A2 COMP COPS2 CP CPM CRABP1 CSGALNACT1 CTSK CTSW CXCL14 CXCL9
CYP4B1 DBN1 DCLK1 DENND1B DEPP1 DIO2 DMTF1 DOCK9 DPYSL4 DRAM1 DTX4 EDNRA EEF1A2 EEF1D EFEMP1 EFNA5 EGLN3 EIF3E EIF4G1 ENPEP EVA1B F13A1 FAP FARP1 FBN2
FGFR2 FGFR4 FKBP4 FOXF1 GAB2 GABRP GATA2 GBP1 GBP2 GDF15 GFPT2 GJA1 GNLY GRAMD2B GRB7 GRIA2 GYG1 GZMK HAUS6 HCK HEATR1 HLA-DOB HOXA11 HSPA8 HSPB8
IDE IFITM1 IL33 INSR IPO13 ISL1 KRT17 KRT81 LAMA5 LAMB1 LAP3 LDLRAD4 LIMCH1 LITAF LOX LOXL2 LPP LSM5 LTB LXN MAFB MAN1A2 MARCKS MARCKSL1 MCAM
MDFIC MECOM MET MMP1 MMP11 MMP12 MMP13 MNAT1 MPDZ MXRA5 MYLK NBN NCK1 NEDD4 NFE2L3 NINJ2 NLGN4X NNMT NOTCH1 NOTCH3 NOX4 NREP NUSAP1 NVL OLFML1
OLFML2B OPHN1 OSBPL10 P2RX5 P2RY14 PAF1 PAPSS2 PCLO PDE10A PDE1A PDGFD PDGFRL PFDN5 PHF10 PIGB PIH1D1 PIK3C2B PLAAT3 PLAAT4 PLAT PLAU PLEKHA5 PLS1 PLS3 PODXL
POLE2 PPBP PPL PRKCH PSMB10 PSMB4 PTP4A2 PTPRD PTPRF PUF60 PXDN RBBP4 RBM34 RGS5 RNASE1 RNF167 RPS6KA5 RRAD RRAGA RTN2 RUNX1T1 S100A2 S100P SCGB1D2 SCGB2A2
SCNN1A SDC2 SEL1L3 SELL SEMA6A SERPINB9 SERPINF1 SLC12A2 SLC22A4 SLC25A13 SLCO3A1 SLFN12 SMAD6 SPOCK2 SRPX2 SRSF5 SSPN STOM SYNE2 TAGLN TBX3 TCN1 TFPI THBD THSD7A
THY1 TIMM22 TMCC1 TMEM100 TMEM45A TMT1A TNC TNFSF10 TPD52 TRPC1 TRPS1 TUBB6 TYMS U2SURP UBE2E3 UCP2 VAMP8 VEGFA VTCN1 XBP1 XPO7 ZC3HAV1 ZNF512B

Down-regulated or lower (240):
ABCA8, ABHD2, ABHD6, ACSL1, AGT, AHSG, AKR1C2, AKR1C3, ALDH1A1, ALDH2, ANG, ANGPT1, ANPEP, ANXA1, APLP2, APMAP, APOH, ARHGEF3, ARRB2, ASNS, ATF3, ATG101, ATP6AP2, ATP8A1, AUTS2,
AZGP1, BACE2, BAD, BAX, BLVRB, C5AR1, CAV1, CAV2, CBS, CCK, CCNA1, CCNB1IP1, CCNG2, CD52, CD84, CD9, CDC20, CDH18, CDIPT, CEBPG, CHAC1, CHI3L1, CKAP4, CLDN10, CLTB,
CLU, CNPY3, CREB1, CSTA, CXCL2, CYBB, CYBRD1, CYCS, CYP27A1, DDIT3, DDIT4, DHRS2, DHRS7, DIAPH1, DNTT, ECM1, EFHD2, EFNB2, EPB41L4B, EPHA3, EPN2, EVL, EXT1, F2RL1, FADS2,
FDFT1, FEZ1, FHL1, FN1, FOXD1, FUCA1, FXYD3, FXYD5, G0S2, G6PD, GALNT12, GATA6, GNA15, GNE, GNMT, GOT1, GPC3, GPC4, GRN, GSTA1, GSTA4, HACD1, HBD, HECA, HERPUD1,
HES1, HLA-A, HLA-DPB1, HMG20B, HMGCS2, HMOX1, HNRNPA0, HSD17B12, HSPA6, HSPB7, HTATIP2, IARS2, IDI1, IER5, IFI27, IFI6, IFRD1, IGFBP2, IGFBP6, IGHMBP2, IKZF1, INSIG1, IQGAP2, ITGA8, JMJD6,
JUNB, KCNAB2, KCNK1, KLF9, KLHL24, KLK11, KRAS, KRT19, LAMA3, LCN2, LMO4, LMOD1, LSP1, LTF, LY75, MAGEA3, MAGEA6, MAOA, MAOB, MAPKBP1, MCUR1, MED13L, MGST3, MICAL2, MID1IP1,
MLPH, MOSPD1, MSMO1, MSRA, MZB1, NCKAP1L, NKX3-1, NPTX2, NR4A1, NTS, OAT, OVGP1, P4HTM, PDGFA, PGC, PGD, PHYH, PIP, PLA2G2A, PLBD1, PLIN3, PLPP3, PON3, PPIC, PPP1R3C,
PRSS3, PRUNE2, PTP4A1, PXDC1, RAD23B, RADX, RASA1, RFTN1, RHOB, RNF130, RNF6, RNPS1, RPL39L, RRAGD, SATB1, SCD, SERPINB2, SERPINE2, SERTAD2, SGK1, SH3BP4, SLC26A3, SLC27A3, SLC2A6, SLC36A1,
SLC37A4, SLC38A1, SMC1A, SMS, SNAI1, SNCA, SORL1, SORT1, SPEN, SPINK2, SPTSSA, SSH1, SST, ST6GALNAC2, STEAP1, TARBP1, TBC1D8, TCTA, TFF2, TGFBI, TIAM1, TIPARP, TLE4, TMSB15A, TMX4,
TNFRSF11B, TOB1, TPD52L1, TSPO, TUBA1A, UBE3B, UBE3C, UCHL1, VEGFC, VIPR1, VNN1, WLS, XYLT1, ZIC1, ZNF423
